Organism: Homo sapiens
Source: Enrichr library LINCS L1000 Chem Pert
Set type: genes differentially expressed after treatment with a drug or compound
Resource: https://clue.io/

Up-regulated or higher (82):
- NPEPL1 (aminopeptidase like 1)
- NR0B1 (nuclear receptor subfamily 0 group B member 1)
- GNA15 (G protein subunit alpha 15)
- PHKA1 (phosphorylase kinase regulatory subunit alpha 1)
- USP15 (ubiquitin specific peptidase 15)
- CDKL3 (cyclin dependent kinase like 3)
- CYCS (cytochrome c, somatic)
- LZTS1 (leucine zipper tumor suppressor 1)
- BMAL1 (basic helix-loop-helix ARNT like 1)
- KLHL26 (kelch like family member 26)
- SYNRG (synergin gamma)
- IDS (iduronate 2-sulfatase)
- KCND3 (potassium voltage-gated channel subfamily D member 3)
- ST8SIA3 (ST8 alpha-N-acetyl-neuraminide alpha-2,8-sialyltransferase 3)
- PLCE1 (phospholipase C epsilon 1)
- HNRNPA3 (heterogeneous nuclear ribonucleoprotein A3)
- DPF2 (double PHD fingers 2)
- PTPN21 (protein tyrosine phosphatase non-receptor type 21)
- ITCH (itchy E3 ubiquitin protein ligase)
- PSG1 (pregnancy specific beta-1-glycoprotein 1)
- PRDM16 (PR/SET domain 16)
- PRAMEF11 (PRAME family member 11)
- BCKDHB (branched chain keto acid dehydrogenase E1 subunit beta)
- KRT6A (keratin 6A)
- IL16 (interleukin 16)
- COX7C (cytochrome c oxidase subunit 7C)
- CARS2 (cysteinyl-tRNA synthetase 2, mitochondrial)
- TCF3 (transcription factor 3)
- TBC1D1 (TBC1 domain family member 1)
- CTNNAL1 (catenin alpha like 1)
- ATP8B2 (ATPase phospholipid transporting 8B2)
- NR0B2 (nuclear receptor subfamily 0 group B member 2)
- MLEC (malectin)
- ATP1B1 (ATPase Na+/K+ transporting subunit beta 1)
- MAP2K7 (mitogen-activated protein kinase kinase 7)
- HNRNPR (heterogeneous nuclear ribonucleoprotein R)
- SHTN1 (shootin 1)
- KRT31 (keratin 31)
- ZNF407 (zinc finger protein 407)
- IREB2 (iron responsive element binding protein 2)
- PRPF18 (pre-mRNA processing factor 18)
- ADCY9 (adenylate cyclase 9)
- MPZL1 (myelin protein zero like 1)
- NTRK2 (neurotrophic receptor tyrosine kinase 2)
- FAM162A (family with sequence similarity 162 member A)
- DTX2 (deltex E3 ubiquitin ligase 2)
- KDELR2 (KDEL endoplasmic reticulum protein retention receptor 2)
- JUN (Jun proto-oncogene, AP-1 transcription factor subunit)
- PATJ (PATJ crumbs cell polarity complex component)
- PDE3B (phosphodiesterase 3B)
- KCNMA1 (potassium calcium-activated channel subfamily M alpha 1)
- RELB (RELB proto-oncogene, NF-kB subunit)
- ADRB2 (adrenoceptor beta 2)
- REEP4 (receptor accessory protein 4)
- LILRB3 (leukocyte immunoglobulin like receptor B3)
- YME1L1 (YME1 like 1 ATPase)
- NR4A3 (nuclear receptor subfamily 4 group A member 3)
- ZZEF1 (zinc finger ZZ-type and EF-hand domain containing 1)
- RPA1 (replication protein A1)
- NFKBIB (NFKB inhibitor beta)
- TANC2 (tetratricopeptide repeat, ankyrin repeat and coiled-coil containing 2)
- AARS1 (alanyl-tRNA synthetase 1)
- HTR5A (5-hydroxytryptamine receptor 5A)
- ALDH3A2 (aldehyde dehydrogenase 3 family member A2)
- APOE (apolipoprotein E)
- ABI2 (abl interactor 2)
- CDH3 (cadherin 3)
- NOX4 (NADPH oxidase 4)
- NCAPD2 (non-SMC condensin I complex subunit D2)
- DYNLT3 (dynein light chain Tctex-type 3)
- IBTK (inhibitor of Bruton tyrosine kinase)
- CXCR4 (C-X-C motif chemokine receptor 4)
- ACAA2 (acetyl-CoA acyltransferase 2)
- EPHX2 (epoxide hydrolase 2)
- GMFB (glia maturation factor beta)
- CXCL2 (C-X-C motif chemokine ligand 2)
- CTTN (cortactin)
- IQSEC3 (IQ motif and Sec7 domain ArfGEF 3)
- BHMT2 (betaine--homocysteine S-methyltransferase 2)
- LAMP2 (lysosome associated membrane protein 2)
- TCP10L (t-complex 10 like)
- ATP6V1E1 (ATPase H+ transporting V1 subunit E1)

Down-regulated or lower (70):
- ABAT (4-aminobutyrate aminotransferase)
- ACSBG1 (acyl-CoA synthetase bubblegum family member 1)
- ADCY2 (adenylate cyclase 2)
- ADSL (adenylosuccinate lyase)
- AHNAK (AHNAK nucleoprotein)
- AKT3 (AKT serine/threonine kinase 3)
- ALX3 (ALX homeobox 3)
- APOOL (apolipoprotein O like)
- AQP1 (aquaporin 1 (Colton blood group))
- ARHGAP25 (Rho GTPase activating protein 25)
- ARHGAP28 (Rho GTPase activating protein 28)
- ARHGAP35 (Rho GTPase activating protein 35)
- ARID3B (AT-rich interaction domain 3B)
- ASAP3 (ArfGAP with SH3 domain, ankyrin repeat and PH domain 3)
- ASF1B (anti-silencing function 1B histone chaperone)
- ASMT (acetylserotonin O-methyltransferase)
- ATP5PF (ATP synthase peripheral stalk subunit F6)
- ATXN7L1 (ataxin 7 like 1)
- BABAM2 (BRISC and BRCA1 A complex member 2)
- BAHD1 (bromo adjacent homology domain containing 1)
- BBS7 (Bardet-Biedl syndrome 7)
- BGN (biglycan)
- BID (BH3 interacting domain death agonist)
- BLNK (B cell linker)
- BLOC1S1 (biogenesis of lysosomal organelles complex 1 subunit 1)
- BOP1 (BOP1 ribosomal biogenesis factor)
- CACNB1 (calcium voltage-gated channel auxiliary subunit beta 1)
- CALD1 (caldesmon 1)
- CCL19 (C-C motif chemokine ligand 19)
- CD7 (CD7 molecule)
- CD86 (CD86 molecule)
- CDH4 (cadherin 4)
- CDK16 (cyclin dependent kinase 16)
- CENPM (centromere protein M)
- CEP135 (centrosomal protein 135)
- CHST3 (carbohydrate sulfotransferase 3)
- CIB2 (calcium and integrin binding family member 2)
- CLDN7 (claudin 7)
- CLOCK (clock circadian regulator)
- CNTNAP1 (contactin associated protein 1)
- CPNE6 (copine 6)
- CPS1 (carbamoyl-phosphate synthase 1)
- CPS1-IT1 (CPS1 intronic transcript 1)
- CREB1 (cAMP responsive element binding protein 1)
- CSNK2A1 (casein kinase 2 alpha 1)
- CUL5 (cullin 5)
- CYP2A6 (cytochrome P450 family 2 subfamily A member 6)
- DDR1 (discoidin domain receptor tyrosine kinase 1)
- DHRS12 (dehydrogenase/reductase 12)
- DLK2 (delta like non-canonical Notch ligand 2)
- EHMT1 (euchromatic histone lysine methyltransferase 1)
- EPS8L1 (EPS8 signaling adaptor L1)
- FGA (fibrinogen alpha chain)
- GAA (alpha glucosidase)
- GATA3 (GATA binding protein 3)
- GBX2 (gastrulation brain homeobox 2)
- HCG4B (HLA complex group 4B)
- HCN2 (hyperpolarization activated cyclic nucleotide gated potassium and sodium channel 2)
- HESX1 (HESX homeobox 1)
- MBNL1 (muscleblind like splicing regulator 1)
- MMP1 (matrix metallopeptidase 1)
- NEDD4L (NEDD4 like E3 ubiquitin protein ligase)
- NMT1 (N-myristoyltransferase 1)
- PAPPA2 (pappalysin 2)
- PLXDC1 (plexin domain containing 1)
- PLXNA1 (plexin A1)
- PTPRF (protein tyrosine phosphatase receptor type F)
- QTGAL (queuosine-tRNA galactosyltransferase)
- REX1BD (required for excision 1-B domain containing)
- SSTR3 (somatostatin receptor 3)

Gene list: CPC005 HA1E 6H-bh3i-1-10.0
